NSC-3852
Homo sapiens, Enrichr library LINCS L1000 Chem Pert Consensus Sigs

Set type: genes differentially expressed after treatment with a drug or compound
Resource: https://maayanlab.cloud/sigcom-lincs/#/Download

Up-regulated or higher (246):
PLIN2, MED17, RLF, ATP2B1, HSPB8, PSMC2, FTH1, RAB9A, SAT1, THBD, TUFT1, HBB, HBD, DNAJA1, IFNGR1, PSMD2, SLC6A8, ARMCX3, HSPA8, FEM1C, UPP1, KIAA0232, HSPA4L, DNAJB1, EMC3,
MAFG, ME1, NDRG1, PLEKHO2, ARHGEF2, CTSL, KDM7A, SRGN, HBEGF, PRDX1, NXF1, HK2, BTG3, GDF15, ITCH, STK17A, ARC, SQSTM1, LEF1, EPHX1, BAG3, HOXB2, AKR1C3, TRIB3, PSMD11,
COXFA4L2, GCLM, ATF3, GULP1, SPRR3, GPR137B, SOD1, XBP1, TUBA4A, CPT1A, FZD10, MAFB, TOB2, FOSL1, NQO1, ELANE, UCHL1, ABHD4, GABPB1, BNIP3, TES, KLF4, AP1G1, SLC20A1, SST,
DNAJC2, HSP90AB1, HECA, SLC2A3, PELO, MXI1, MYBPC1, IER5, IFI27, JMJD6, SELENOP, AKR1C2, ADM, AQP3, DLX2, MKNK2, PSMA7, ODC1, TXNL1, PSMD12, SDCBP, ANKRD12, RGCC, ZNF394, IFRD1,
HSPD1, ABHD3, KLHL21, IL6R, MSX1, VEGFA, PNP, HSP90AA1, MMP3, MSRB1, CYP1B1, GOLT1B, MERTK, PPIF, STC2, TRIB1, SLC2A1, CDKN1A, GGH, FOXO1, HLA-DQA1, MAPK6, DDIT3, S100P, AHSA1,
CLEC2B, CEBPB, CASP7, LYPD3, UGDH, JCHAIN, HSPA1A, MTHFD2, RAB5IF, SPAG9, NRN1, RAPGEF2, DCLK1, RIT1, CD99, TALDO1, PLAUR, EIF5, TUBB2A, IRS2, HSPE1, SLC3A2, TCP1, KEAP1, MUC5B,
CBR3, TCEAL9, GPX2, SERPINH1, POPDC3, YBX3, PGAM1, S100A9, HTATIP2, P4HA2, LCP1, RUNX3, DUSP5, PERP, HMOX1, RNF6, CHORDC1, TMEM70, DNAJB4, HSPH1, GEM, TXNRD1, CLIC2, NUP58, DCP1A,
AKR1B10, KLF10, ASNS, CXCL8, WT1, KDM3A, ADGRG2, CYB5R1, GBE1, BSDC1, NTRK2, CLEC3B, DNAJB9, HSPA5, DNTTIP2, ZFP36, RAP2B, HERPUD1, CD55, GABARAPL1, JAG1, HSPA2, TXNL4B, CA2, PELI1,
SIK1, COQ10B, NAMPT, HAUS3, KPNA4, CD52, EMP1, CHI3L1, MICB, FASTKD5, PPP1R15A, PMAIP1, HSPA6, MLLT11, RSRC2, CLU, PTP4A1, FKBP11, NEU1, AKR1C1, NMB, VWF, HSPA9, DDIT4, SLC30A1,
CEMIP, SLC7A11, PDCD10, RNF19B, TMBIM1, ZNF222, GADD45A, ISG20, EGLN3, TOB1, OSER1, GLA, TXNDC9, CTH, PIR, BLVRB, UFD1, CHAC1, MAP1LC3B, PKM, IL2RB

Down-regulated or lower (247):
TIA1, FTO, NELL1, LUM, IFITM3, KYAT3, F7, ERBB2, MYRF, QTGAL, NDUFS7, PDGFC, OXA1L, HLTF, ADGRG6, SLC4A4, WASHC4, CUEDC2, CETN2, CTSH, CDC20, CHN2, SMARCA1, SRSF1, VPS28,
VNN1, HOOK2, EVL, MST1, ZNF185, TARBP1, LDOC1, UBE2C, RGS13, PIN1, EHBP1, SCG2, NTM, AOX1, ST6GAL1, CIT, AKR7A2, PEX11B, PTGIS, TSPAN4, CALB2, ANOS1, SH3BGRL, LRBA, LAMP5,
VTCN1, SULT1C2, CCDC85B, TRIM14, SOX9, NME3, PEX10, DDC, B4GAT1, POSTN, TPM2, TAGLN2, EFR3A, IFIT1, TBCD, DHCR24, CLDN3, CAPG, MEIS2, SYT17, OXLD1, IRS1, NAV2, CAD, COL3A1,
HIGD2A, TGM2, IARS2, MYOF, MRPL12, ALDH1A3, MEIS1, ACTG2, ANXA3, PPP3CB, PLK1, B9D1, ACTA2, SMAD6, MRPL3, ATRAID, ACP6, IFITM2, SERPINA5, PLAAT3, ALCAM, ABAT, NDUFA3, SORBS3, MPV17,
FXYD2, PRC1, MX1, HMGB2, FOXF1, TRIP13, C7, FST, FLRT3, TAF10, ATP5F1D, FAM120A, KIF2C, ARHGAP29, KRT7, MRPL23, SH3GLB2, CDH6, DHRS1, NEK2, COL9A2, PLAT, PCYT2, TOP2A, NIPSNAP1,
ANAPC13, TGFB1I1, SPAG16, EML4, SNX17, MYH10, SOX11, CDC25B, C2CD5, SLC25A11, LGALS1, RNASEH2A, DPYD, EFEMP1, CDK18, BIRC5, PSIP1, COA3, FBP1, CUTA, GNAQ, LY6E, TPM1, CEP55, MACROD1,
SEPHS1, SFRP1, DKK3, CHMP4A, PYCARD, CTSC, IFITM1, ALDOB, HDAC6, SORL1, PEG10, NREP, EPCAM, KYAT1, PNMA8A, AKT3, KIF20A, TKTL1, PTTG1, BPHL, AMDHD2, GINS1, CCNA2, LXN, PCYOX1L,
DCXR, HMGN4, SOX4, DYRK4, DVL1, USP18, MAD2L1, CBY1, OLFM4, SLC25A1, STK39, CALD1, PLAAT4, SPARC, IGF2BP3, MRTFB, NDUFA7, TRMT5, HLA-DPA1, NEBL, CCN2, COL1A2, PNKP, UGT2B28, SPINT2,
FAAH, NDUFAF3, FPGS, THYN1, DLGAP5, CIRBP, NPY, GPSM2, MGP, NDN, TNS3, THBS1, COQ4, LGR4, ARMCX2, MZT2A, BBS1, GPD1L, CBR4, DACH1, PSRC1, BUB1, KANK1, LSM6, SERPINA3,
ACSF2, RARRES1, FARP1, PXMP2, EPB41L4B, LRRN3, GALNT11, LGALS3BP, MSRB2, GMDS, IFT57, ST6GALNAC5, PER3, HCFC1R1, PALLD, CRYBG1, LANCL1, TIMM9, BTBD2, ADCY9, SULF1, AGBL5
